Organism: Rattus norvegicus
Source: Enrichr library TG GATES 2020
Set type: genes differentially expressed in rat or human cells and tissues after a compound
Resource: https://toxico.nibiohn.go.jp/english/

Genes (305):
Abhd2, Acadm, Acbd6, Ackr3, Ackr4, Acly, Acmsd, Acp5, Acsf2, Adcy4, Adhfe1, Adipor2, Adrb2, Adss1, Aig1, Akr1c3l1, Akr7a3, Alas2, Aldh1a1, Aldh1l1, Alox15, Ankh, Anxa2, Aoc1, Apmap,
Apoa4, Apobec1, Apon, Arl16, Arl6ip1, Armc9, Arpc1b, Ash1l, Bbox1, BCL2A1A, Bcl3, Bpgm, Bptf, C1qb, C1qc, C1qtnf1, C4bpb, C5ar1, Ca2, Cant1, Casp1, CBM2, Ccl21, Ccnd1, Cd163,
Cd48, Cd53, Cd5l, Cd63, Cd68, Ceacam1, Chd1l, Chi3l1, Clec12a, Cnpl, Col14a1, Coro1a, Cotl1, Cpap, Cpne8, Crem, Ctss, Cxcl1, Cxcl16, Cybb, Cygb, Cyp2a2, Cyp2d4, Cyp2f4, Cyp3a9,
Cyp51, Dapk1, Dbp, Ddc, Ddit3, Ddx19b, Dennd2a, Dnaaf9, Dpp4, Duoxa1, Dusp6, Dyrk2, Ecscr, Efemp2, Egr1, Lbp, Elapor1, Elovl5, Elovl6, Erg28, Ethe1, Fam171a1, Fastkd5, Fcer1g, Fgl1,
Folr2, Foxh1, Frk, Fxyd2, Fxyd5, Fxyd6, Fyb1, Gadd45a, Gjd3, Gldc, Glipr1, Gna14, Got1, Gpam, Gpat4, Gpt, Gulo, Hamp, Hbb-b1, Hck, Hdc, Hes6, Hnrnpa3, Hycc2, Icoslg,
Ifi30, Ifitm1, Ifitm2, Ifnar2, Ift25, Igfbp7, Il1a, Il1b, Il7, Inmt, Insig2, Ipo11, Irf1, Itgb2, Itm2c, Jak3, Jam2, Junb, Kcnj8, Kdelr3, Kdm1b, Klf4, Krt79, Lancl1, Laptm4b,
Laptm5, Lcn2, Lepr, Lgals3, Lgals3bp, Lipc, LOC134484068, LOC501038, Lrg1, Lrtm2, Ly6e, Lyz2, Map3k8, Mcur1, Mgll, Mgst3, Mlh3, Mmgt1, Mmut, MOBQ4, Msn, Mt2, Mtmr7, Mturn, Myct1,
Myo18a, Myo1b, Nab2, Napsa, Nat8, Ncald, Neurl3, Nrn1, Omd, Orm1, Otulinl, Pabpn1, Parp4, Pcdh17, Pck2, Pcolce, Pcsk6, Pde4b, Perp, Pf4, Pklr, Pla1a, Pla2g4a, Plaat3, Plscr1, Pltp,
Pm20d2, Pmepa1, Polr1b, Ppat, Ppia, Ppp1r3b, Ppp1r9b, Prelid2, Prlr, Prodh1, Prr5, PRSS43, Psmb10, Psmc6, Ptpdc1, Ptpn18, Ptpn2, Ptprc, Ptprf, Ptprr, Pyroxd2, Ramp2, Rassf3, Rbm39, Rgs5,
Rnd2, Rnpepl1, Rsad2, S100a11, S100a8, S100a9, Scarb2, Scd, Scrn3, Sds, Sec11c, Serpina7, Sh3bgr, Sh3bgrl3, Siglecf, Sirpa, Slc22a5, Slc23a2, Slc26a1, Slc39a4, Slc44a1, Slc4a4, Slc7a7, Slco1a6, Slfn2,
Slfn3, Smim22, Smtnl2, Snx10, Sparcl1, Spink1, Sqle, Ssr1, St6galnac3, Stac3, Stap2, Stat3, Stbd1, Steap4, Sult2a6, Sv2b, Tagln2, Tfrc, Thbd, Thrb, Timm10b, Timp1, Timp2, Tkfc, Tm7sf2,
Tm7sf3, Tmed3, Tmem106a, Tmem163, Tnfaip2, Tnfaip3, Tnfrsf21, Tnfrsf9, Trib3, Tsku, Tspyl4, Ttc28, Tusc3, Tyrobp, Ubd, Ucp2, Ugcg, Unc5cl, Upp1, Uroc1, Vim, Vipr1, Vwf, Wfdc21, Wipf1,
Xpnpep2, Zc3h12a, Zfp207, Zfp354a

Gene list: 28d DFNa
